Apalutamide_NCI-H1792
Homo sapiens, Harmonizome dataset Tahoe Therapeutics Tahoe 100M Perturbation Atlas

Apalutamide perturbation in NCI-H1792 cell line (Tahoe Therapeutics)

Set type: drug perturbation
Association: gene-drug perturbation associations by differential expression of gene following drug perturbation
Measurement: gene expression by RNA-seq

Increased expression (100):
IGFBP3, FN1, ITPR1, GRB10, ABCA1, GPC6, HMGA2, PSD3, FAM20C, DPYD, RAI14, CAMK1D, VIM, PCBP2, TMSB10, FTH1, PDE4D, MAP1B, LOX, DST, MECOM, DDIT3, SERPINE2, MEF2A, RABGEF1,
SYT1, EDIL3, RUNX2, ZFP36L1, ANXA2, DLG1, ZNF804A, KCNMA1, MSRB3, ARF4, RAD51B, EGR1, CSGALNACT1, OXR1, PTGIS, MYC, MRPS6, PAPPA, SCD, ADD3, CDK14, GREB1L, MAML3, LDHA, DNER,
RASAL2, TMTC1, LHFPL2, MYADM, LRMDA, LIMCH1, CYP1B1, NAV1, VMP1, FBN1, EXOC4, EXOC6B, NHS, SERPINE1, SUPT3H, CUX1, NCOR2, THBS1, RNF213, GLCCI1, EHBP1, PTPRR, ABCA6, PTPRK, CLIC4,
BCAT1, ARHGAP32, GULP1, HERC4, PLEKHA5, ETV6, FNBP4, ADAMTS14, ANKRD11, EPS8, RAB7A, COL7A1, CDH13, SUMF1, OXSR1, ADAMTS6, PTPRB, MMAB, PDGFC, DYNC1H1, TINAGL1, LOC102724023, GLIS3, RAI1, KRT19

Decreased expression (100):
SMAD3 CD44 NAMPT ELL2 MT2A HSP90B1 HIF1A GAPDH EFNA5 KDM2A NDRG1 ITGA2 STC1 HIVEP2 RPS2 USP34 SIPA1L1 HSPA5 BASP1 RBMS3 ITGB1 CTNND1 AKAP12 FNDC3B SOD2
ACTR2 RICTOR GOLGA4 CDCP1 ARHGAP5 MYH9 CANX PPFIBP1 NR3C1 PALM2AKAP2 RUNX1 TGM2 TMSB4X GALNT2 GFPT2 TM4SF1 APP ZNF638 ECE1 MAP4K4 FBXL13 OGA MYO6 CTNNB1 NAP1L1
RPL4 RPS12 DUSP5 MAST4 EGFR AKAP9 RPLP1 UBC NIPBL ZEB1 PELI1 TFPI2 PRRC2C PJA2 ZC3H12C B4GALT5 NAV2 RBM25 RPS24 DCBLD2 CHD1L SPRED1 ANGPTL4 MAN2A1 SLC38A1
PITPNC1 KDM7A SLC25A37 RPL17-C18orf32 CLTC PCNX1 BIRC3 BACE2 EIF1 DOCK4 RPS21 ANTXR2 CXCL5 FNBP1 GRAMD1B MYO10 MINDY2 AHR CXCL8 RPS6 RNF24 YBX3 HSPA8 BMAL2 SAMD4A
